Gene set: CPC006 HCC515 6H-BRD-K54256913-10.0
Species: Homo sapiens
Database: Enrichr library LINCS L1000 Chem Pert
Set type: genes differentially expressed after treatment with a drug or compound
Resource: https://clue.io/

Up-regulated or higher (51):
- FRAT2 (FRAT regulator of Wnt signaling pathway 2)
- TFDP1 (transcription factor Dp-1)
- CDKL5 (cyclin dependent kinase like 5)
- EGFR (epidermal growth factor receptor)
- CLDN9 (claudin 9)
- APAF1 (apoptotic peptidase activating factor 1)
- TRMT5 (tRNA methyltransferase 5)
- ANKRD36BP2 (ankyrin repeat domain 36B pseudogene 2)
- HMBS (hydroxymethylbilane synthase)
- HGF (hepatocyte growth factor)
- FCAR (Fc alpha receptor)
- DEGS1 (delta 4-desaturase, sphingolipid 1)
- ARL6IP4 (ARF like GTPase 6 interacting protein 4)
- HHEX (hematopoietically expressed homeobox)
- GPR25 (G protein-coupled receptor 25)
- ATP5MJ (ATP synthase membrane subunit j)
- ARMC8 (armadillo repeat containing 8)
- CD84 (CD84 molecule)
- OXCT1 (3-oxoacid CoA-transferase 1)
- ATP2B1 (ATPase plasma membrane Ca2+ transporting 1)
- FGFR2 (fibroblast growth factor receptor 2)
- GNAO1 (G protein subunit alpha o1)
- TOMM34 (translocase of outer mitochondrial membrane 34)
- PHKB (phosphorylase kinase regulatory subunit beta)
- ITGB5 (integrin subunit beta 5)
- FRAT1 (FRAT regulator of Wnt signaling pathway 1)
- RPN1 (ribophorin I)
- KCNK10 (potassium two pore domain channel subfamily K member 10)
- PSME2 (proteasome activator subunit 2)
- NENF (neudesin neurotrophic factor)
- ANKRD27 (ankyrin repeat domain 27)
- CLDN7 (claudin 7)
- ACOT13 (acyl-CoA thioesterase 13)
- GPATCH3 (G-patch domain containing 3)
- PSMB10 (proteasome 20S subunit beta 10)
- CIAO3 (cytosolic iron-sulfur assembly component 3)
- STAT5B (signal transducer and activator of transcription 5B)
- EIF4G1 (eukaryotic translation initiation factor 4 gamma 1)
- ASB1 (ankyrin repeat and SOCS box containing 1)
- ATXN10 (ataxin 10)
- GUCA2B (guanylate cyclase activator 2B)
- ARHGEF40 (Rho guanine nucleotide exchange factor 40)
- MTA1 (metastasis associated 1)
- AMDHD2 (amidohydrolase domain containing 2)
- TRIM13 (tripartite motif containing 13)
- FGF18 (fibroblast growth factor 18)
- COPZ2 (coat protein complex I subunit zeta 2)
- BTN3A1 (butyrophilin subfamily 3 member A1)
- HROB (homologous recombination factor with OB-fold)
- GFI1B (growth factor independent 1B transcriptional repressor)
- CD47 (CD47 molecule)

Down-regulated or lower (58):
ACTL7A, AFF1, AP1S1, ARHGAP19, ARHGAP32, ARHGAP33, ARHGEF18, ASAP3, ATN1, ATP2B3, ATP6V0C, BMP3, CA4, CCDC91, CD33, CD55, CELF2, CEP68, CLEC7A, CLU, COPS8, CPOX, CYP4A11, DNASE2, EED,
EIF5A, ENSA, GJD2, GNA11, H2BC8, HBB, HDAC6, HFE, HNRNPA3, HTR3A, IGFBP1, IGFBP6, INTS9, JUN, MAPKBP1, MIA2, MISP, NPAS2, NRF1, NRTN, NUBP2, PDE4DIP, PHC1, PRAF2, PRAMEF11,
PSG3, RRN3, SLC27A3, TAF6, TCF12, ZRSR2, ZSCAN16, ZZEF1
